# CPC012 VCAP 24H-st056792-10.0

Organism: Homo sapiens
Source: Enrichr library LINCS L1000 Chem Pert
Set type: genes differentially expressed after treatment with a drug or compound
Resource: https://clue.io/

Up-regulated or higher (157):
A1CF, ABAT, ABCA1, ACO2, ADCY2, AGPAT2, AGRN, AKAP13, AKT1, ALDOB, ALOX5AP, AMZ2, ANKRA2, ANKRD12, APBA1, APEH, APOB, APOE, ARHGAP33, ARHGEF12, ASCL1, ATG9A, AVL9, B9D2, BABAM2,
BLCAP, BMP10, BNC2, BTN3A3, C1orf35, C2orf72, CA14, CACNA2D2, CACTIN, CALM2, CANT1, CAPRIN1, CASKIN2, CAV2, CCDC92, CCNA2, CCR3, CD81, CD93, CDC25B, CDH15, CDH16, CDHR1, CDK4, CDKN2D,
CEBPD, CELSR3, CEP72, CGA, CGGBP1, CHRNA4, CHRNG, CLASP2, CLEC4A, CLEC7A, CLN3, COL19A1, CORO1A, CPN2, CRBN, CREB3L1, CSN3, CT62, CTF1, CXCL10, CXCL11, CXXC1, DAG1, DMWD, DNAH3,
DTL, EDA2R, EDEM3, ELP4, EN2, EP300, ERG, ERG28, ERGIC3, ERLIN1, FAM114A2, FAM184A, FAM222B, FBLN1, FN1, FOSL1, FRS2, GGA1, GIGYF2, GOLGA2, GPR22, GRM4, GTF2E2, HBB, HMGCS1,
HPS4, HSD17B6, ICAM3, ITGAV, KCND3, LIMCH1, LOC100170939, LYRM1, MALT1, MBNL2, METTL4, MPC2, NMT1, NOC2L, NPAS1, NQO2, PIGB, PKLR, PKP3, PLCB3, PLXDC1, PLXNA1, PMM2, POLD4, PPP1R14B,
PROS1, PTBP2, PTK2B, RAB21, RETREG2, RFPL2, RFX1, RGS5, RIMS2, RNASEH2A, RPA1, RPAP1, RPL18, RREB1, SIKE1, SLC22A1, SLC30A10, SLC35F6, SLC38A6, SLC3A2, SMC1A, SOD2, SORBS3, SOX11, SPACA9,
SPINK2, SRPK3, SSTR3, SYNGR3, TP53, WASHC3, ZNF451

Down-regulated or lower (74):
ADAM17, AOX1, AP2S1, ARF1, ASIC3, ATP2B4, BICD2, CAD, CAPN2, CDC16, CENPC, CEP85, CES1, CHMP6, CLK4, COL4A4, COPZ1, COX5B, CPOX, DNAJC9, DVL1, EED, EML3, EPS8L2, ERAL1,
FAM149B1, FHL1, FXYD3, GNA11, GUCY1A2, H2AC6, HAO2, HFE, HGF, HIF1AN, HTR2C, HTR3A, ICA1, INPP5B, ITPR1, KCNF1, KCNK15, KDSR, KLHL9, ME2, MSH6, MVB12B, NPM3, NR4A2, NRG1,
NRIP3, PARM1, PLXNB2, PPP1CA, PRAMEF11, PRDM4, PRKACA, PSME1, PSMG1, PTMA, SEC22B, SLC19A3, SLC39A8, SMNDC1, SPICE1, SPTAN1, SSTR4, TMEM164, TRAM2, YRDC, ZC3H7B, ZNF821, ZNF83, ZNF91
